Gene set: CPC011 PC3 24H-doxorubicin hydrochloride-10.0
Species: Homo sapiens
Database: Enrichr library LINCS L1000 Chem Pert
Set type: genes differentially expressed after treatment with a drug or compound
Resource: https://clue.io/

Up-regulated or higher (114):
- OR10J1 (olfactory receptor family 10 subfamily J member 1)
- CFLAR (CASP8 and FADD like apoptosis regulator)
- CCDC91 (coiled-coil domain containing 91)
- AHCYL2 (adenosylhomocysteinase like 2)
- COX7C (cytochrome c oxidase subunit 7C)
- HBB (hemoglobin subunit beta)
- C6orf62 (chromosome 6 open reading frame 62)
- ITGB4 (integrin subunit beta 4)
- NR3C1 (nuclear receptor subfamily 3 group C member 1)
- PATJ (PATJ crumbs cell polarity complex component)
- ZNF787 (zinc finger protein 787)
- KIF22 (kinesin family member 22)
- APOOL (apolipoprotein O like)
- CBLB (Cbl proto-oncogene B)
- JUN (Jun proto-oncogene, AP-1 transcription factor subunit)
- APOA1 (apolipoprotein A1)
- SPICE1 (spindle and centriole associated protein 1)
- ZNF821 (zinc finger protein 821)
- TGFB2 (transforming growth factor beta 2)
- WFDC8 (WAP four-disulfide core domain 8)
- RHOV (ras homolog family member V)
- CFAP298 (cilia and flagella associated protein 298)
- TMEM161A (transmembrane protein 161A)
- TAF1D (TATA-box binding protein associated factor, RNA polymerase I subunit D)
- NUDT2 (nudix hydrolase 2)
- REEP4 (receptor accessory protein 4)
- IQCH (IQ motif containing H)
- IDUA (alpha-L-iduronidase)
- NPR2 (natriuretic peptide receptor 2)
- NR4A3 (nuclear receptor subfamily 4 group A member 3)
- PTMA (prothymosin alpha)
- DPT (dermatopontin)
- BBIP1 (BBSome interacting protein 1)
- TM4SF1 (transmembrane 4 L six family member 1)
- HSPA1L (heat shock protein family A (Hsp70) member 1 like)
- WNT7A (Wnt family member 7A)
- KRIT1 (KRIT1 ankyrin repeat containing)
- RPA1 (replication protein A1)
- UBAP2L (ubiquitin associated protein 2 like)
- CCND2 (cyclin D2)
- KLK13 (kallikrein related peptidase 13)
- NOS2 (nitric oxide synthase 2)
- EID1 (EP300 interacting inhibitor of differentiation 1)
- TMEM156 (transmembrane protein 156)
- PHC1 (polyhomeotic homolog 1)
- ITGA2B (integrin subunit alpha 2b)
- KRT5 (keratin 5)
- SHTN1 (shootin 1)
- PRPF18 (pre-mRNA processing factor 18)
- IGF2R (insulin like growth factor 2 receptor)
- MTMR7 (myotubularin related protein 7)
- BCL6 (BCL6 transcription repressor)
- IL17RC (interleukin 17 receptor C)
- SEC63 (SEC63 protein translocation regulator)
- AGER (advanced glycosylation end-product specific receptor)
- ATOSB (atos homolog B)
- LAPTM5 (lysosomal protein transmembrane 5)
- ITIH4 (inter-alpha-trypsin inhibitor heavy chain 4)
- WSB2 (WD repeat and SOCS box containing 2)
- GLO1 (glyoxalase I)
- GTF2E1 (general transcription factor IIE subunit 1)
- HUS1 (HUS1 checkpoint clamp component)
- NOX4 (NADPH oxidase 4)
- DTX2 (deltex E3 ubiquitin ligase 2)
- MEIS3P1 (Meis homeobox 3 pseudogene 1)
- IGFALS (insulin like growth factor binding protein acid labile subunit)
- ZFAND5 (zinc finger AN1-type containing 5)
- ZNHIT3 (zinc finger HIT-type containing 3)
- PROM1 (prominin 1)
- NEU2 (neuraminidase 2)
- PPFIBP2 (PPFIB scaffold protein 2)
- TAF1A (TATA-box binding protein associated factor, RNA polymerase I subunit A)
- LOX (lysyl oxidase)
- ZNF79 (zinc finger protein 79)
- NR3C2 (nuclear receptor subfamily 3 group C member 2)
- PPIB (peptidylprolyl isomerase B)
- NSUN6 (NOP2/Sun RNA methyltransferase 6)
- WDR59 (WD repeat domain 59)
- ALDH3A2 (aldehyde dehydrogenase 3 family member A2)
- NCR3 (natural cytotoxicity triggering receptor 3)
- GJB3 (gap junction protein beta 3)
- IL22RA1 (interleukin 22 receptor subunit alpha 1)
- KLRK1 (killer cell lectin like receptor K1)
- LDB3 (LIM domain binding 3)
- MAP2K2 (mitogen-activated protein kinase kinase 2)
- FEN1 (flap structure-specific endonuclease 1)
- F3 (coagulation factor III, tissue factor)
- CPA2 (carboxypeptidase A2)
- XK (X-linked Kx blood group antigen, Kell and VPS13A binding protein)
- LOXL2 (lysyl oxidase like 2)
- IDH3B (isocitrate dehydrogenase (NAD(+)) 3 non-catalytic subunit beta)
- ASS1 (argininosuccinate synthase 1)
- ADCK2 (aarF domain containing kinase 2)
- CNOT8 (CCR4-NOT transcription complex subunit 8)
- CNOT3 (CCR4-NOT transcription complex subunit 3)
- RADX (RPA1 related single stranded DNA binding protein, X-linked)
- NRSN2 (neurensin 2)
- FAM234B (family with sequence similarity 234 member B)
- PKLR (pyruvate kinase L/R)
- ATP6V0A1 (ATPase H+ transporting V0 subunit a1)
- NRTN (neurturin)
- RGS9 (regulator of G protein signaling 9)
- PPWD1 (peptidylprolyl isomerase domain and WD repeat containing 1)
- DYNC1LI2 (dynein cytoplasmic 1 light intermediate chain 2)
- PTPN22 (protein tyrosine phosphatase non-receptor type 22)
- CASQ2 (calsequestrin 2)
- ZNHIT6 (zinc finger HIT-type containing 6)
- RREB1 (ras responsive element binding protein 1)
- IFI44L (interferon induced protein 44 like)
- NBR1 (NBR1 autophagy cargo receptor)
- ETAA1 (ETAA1 activator of ATR kinase)
- PRR16 (proline rich 16)
- ARHGAP19 (Rho GTPase activating protein 19)
- APOE (apolipoprotein E)

Down-regulated or lower (169):
ABCA5 ABCA6 ABCD2 ABCF1 ADAM10 ADAM23 ADAMTS2 ADCY1 AFM AHNAK AHSP ALPK3 AMACR AMDHD2 ANGPTL2 APBB2 APEH APOBR AQP1 ARHGAP25 ARHGAP44 ARHGEF40 ARIH2 ARL1 ARPC2
ARPP19 ASB1 ATXN7L1 AUH AURKA BABAM2 BAD BASP1 BBS4 BHLHE40 BMP7 BNIP3L BSPRY C2 C2CD2 CACNB1 CALCA CALM1 CAPNS1 CAPRIN1 CARMIL1 CASKIN2 CASP3 CASP6 CCHCR1
CCL5 CCN2 CCND3 CCNT2 CCR9 CD163 CD63 CD84 CD8A CDK9 CENPC CEP83 CES3 CHIC2 CLDN11 CNOT4 CNTN5 COL10A1 COL19A1 COL5A1 COMT COPS7A CREB1 CROCC CTF1
CTRL CTSD CWH43 CYP27B1 DAXX DCAF6 DMAC2L DNASE1L1 DNM1 DOC2B DSG2 EED EGFR EHMT1 EID1 EIF1AX ELAC1 ELF5 EML3 EPO ESR2 ESRRA FAM149B1 FBXL6 FCAR
FCHSD2 FDFT1 FGFR2 FNBP1 FTCD GAS2 GBX2 GDPD5 GGCX GJB1 GNA12 GNPDA1 GOLGA7 GOSR2 GYS1 HAND2 HCN2 HDAC6 HEMK1 HES1 HFE HIKESHI HLTF HOXD10 HROB
IARS2 IFNA2 IQGAP1 JMJD6 JPT2 KAT6A KIF14 KLF9 KLHL21 LSR LYRM1 MAPKAPK2 MAVS METRN MROH9 NNT NSG1 NUP93 PARP1 PAXBP1 PCM1 PHGDH PPAT PRR15L PSMD2
PTK2B QTMAN RAB3GAP1 RAC2 RHOV RXYLT1 S100A13 SESN1 SH3BP5 SKIC2 SLC25A14 SMNDC1 SQOR STAT5B TCERG1 TMCO1 ZC2HC1C ZNF451 ZNF586
